Gene list: CPC015 A549 24H-betamethasone acetate-10.0
Species: Homo sapiens
Database: Enrichr library LINCS L1000 Chem Pert
Set type: genes differentially expressed after treatment with a drug or compound
Resource: https://clue.io/

Up-regulated or higher (42):
ABI2, ACAA2, ADAP1, ADH5, ADRA2A, ADRA2B, APEH, ARFIP1, ARID5B, ATOSB, ATP5PF, BACH1, BTBD2, BTF3P11, BUB1, C14orf93, CCDC144A, CCL18, CYP1A2, EIF3A, ELAVL4, IFT20, INF2, ING1, ITPR1,
LGI1, LMO4, LOC100508797, MAPKBP1, NPRL3, NUP42, PLS1, PTGES, PTH, SHTN1, SORBS3, TCF12, TIMELESS, TIPARP, TRIM13, TRPV6, USP14

Down-regulated or lower (62):
- ABCC5 (ATP binding cassette subfamily C member 5)
- ADAM22 (ADAM metallopeptidase domain 22)
- ADCK2 (aarF domain containing kinase 2)
- AGPAT3 (1-acylglycerol-3-phosphate O-acyltransferase 3)
- AGPAT4 (1-acylglycerol-3-phosphate O-acyltransferase 4)
- AKT1 (AKT serine/threonine kinase 1)
- ALOX12 (arachidonate 12-lipoxygenase, 12S type)
- AOX1 (aldehyde oxidase 1)
- APOE (apolipoprotein E)
- AQP7 (aquaporin 7)
- ARL3 (ARF like GTPase 3)
- ATP6V1D (ATPase H+ transporting V1 subunit D)
- AVEN (apoptosis and caspase activation inhibitor)
- BZW1 (basic leucine zipper and W2 domains 1)
- C6orf62 (chromosome 6 open reading frame 62)
- CACNA1I (calcium voltage-gated channel subunit alpha1 I)
- CALY (calcyon neuron specific vesicular protein)
- CARMIL1 (capping protein regulator and myosin 1 linker 1)
- CDC42EP4 (CDC42 effector protein 4)
- CDKN2D (cyclin dependent kinase inhibitor 2D)
- CHI3L1 (chitinase 3 like 1)
- CHP2 (calcineurin like EF-hand protein 2)
- CLDN7 (claudin 7)
- CMAS (cytidine monophosphate N-acetylneuraminic acid synthetase)
- COL4A3 (collagen type IV alpha 3 chain)
- COMMD8 (COMM domain containing 8)
- COPZ1 (coat protein complex I subunit zeta 1)
- CORO1A (coronin 1A)
- CYBB (cytochrome b-245 beta chain)
- DDX28 (DEAD-box helicase 28)
- EPB41L1 (erythrocyte membrane protein band 4.1 like 1)
- EPHB1 (EPH receptor B1)
- FAM149B1 (family with sequence similarity 149 member B1)
- FERMT2 (FERM domain containing kindlin 2)
- FOLH1 (folate hydrolase 1)
- FUBP1 (far upstream element binding protein 1)
- GFI1B (growth factor independent 1B transcriptional repressor)
- GOLGA2 (golgin A2)
- GRM1 (glutamate metabotropic receptor 1)
- GYS1 (glycogen synthase 1)
- H2AC11 (H2A clustered histone 11)
- H2BC5 (H2B clustered histone 5)
- H2BC8 (H2B clustered histone 8)
- HDC (histidine decarboxylase)
- IPO9 (importin 9)
- LSR (lipolysis stimulated lipoprotein receptor)
- MAPKAPK5 (MAPK activated protein kinase 5)
- NPBWR2 (neuropeptides B and W receptor 2)
- NPC1 (NPC intracellular cholesterol transporter 1)
- NPR2 (natriuretic peptide receptor 2)
- NR3C1 (nuclear receptor subfamily 3 group C member 1)
- PROS1 (protein S)
- PSME2 (proteasome activator subunit 2)
- RAC2 (Rac family small GTPase 2)
- SH3BP5 (SH3 domain binding protein 5)
- SNHG20 (small nucleolar RNA host gene 20)
- STK38 (serine/threonine kinase 38)
- TGFBR2 (transforming growth factor beta receptor 2)
- TM4SF1 (transmembrane 4 L six family member 1)
- XBP1 (X-box binding protein 1)
- XPNPEP2 (X-prolyl aminopeptidase 2)
- ZNF586 (zinc finger protein 586)
